# A549 PRACINOSTAT 10NM 72H

Organism: Homo sapiens
Source: Enrichr library Sciplex Drug Perturbation Signatures 2025
Set type: genes differentially expressed after treatment with a drug or compound
Resource: https://jaspar.elixir.no/

Up-regulated or higher (500):
TENM3, ALPK2, GABARAPL1, USP36, KANTR, LPAR1, NSMCE2, TESC, MLEC, SESTD1, AREG, VPS53, SFMBT2, TSPAN14, PKN1, HLA-E, PDE4D, UBR2, MNAT1, ARHGEF28, CFAP44, BMP6, PDE1C, LRMDA, SMOC1,
ITGAV, MBTD1, SYTL2, EPS8, APTX, DNM3, ZNF148, TM9SF3, GLS2, ABLIM1, NUAK2, FAM177A1, PLEKHA5, LRBA, RPS8, DMKN, ABHD2, DCBLD2, CHST11, RERE, SNX1, COL5A2, RAB3B, SLC6A4, KDM5B,
ABL2, SLC23A1, PIEZO2, WWTR1, NR1D2, TGOLN2, ECE1, CADM2, FMNL3, PRICKLE2, ARPC2, DKK1, RNF220, LDLRAD4, PRAG1, ERC2, SUSD1, FGD4, NFIA, COL4A5, NAPEPLD, ZBTB38, TPT1, AAGAB, MAML2,
ARHGAP5, PDE4B, EVA1C, DCBLD1, PTEN, SLC7A11, LOC102724023, SLC6A16, UTRN, ARHGAP26, CSTPP1, KLF12, RAB11FIP1, AUTS2, TBC1D8, PCSK5, TMCC1, EVI5, ARHGAP24, RBMS2, CALU, DOCK4, LINGO2, HM13, MGLL,
MON2, ANKS1A, ANKRD44, DUSP5, PTBP3, NCOA7, AVPI1, HGD, ANKMY2, RORA, LAMB1, NR4A3, CADM1, CHD9, PTPRF, DST, P3H2, ZKSCAN1, TRA2A, SERPINB1, NR6A1, SLC16A3, BTBD7, CFH, MRTFB,
FILIP1, IGF1R, TRAM1, FOSB, BOD1L1, LTBP4, MAP1B, GTF2E2, TOX3, GNAQ, CYSTM1, SLIT3, ANTXR1, SYT1, ANGPT1, NCOR1, CEMIP, SCN8A, LIPH, TASP1, ELOVL6, PPP2R1A, SLC2A3, PBX1, FSTL4,
SLC2A13, DNMBP, PDXK, FOSL1, GLG1, SSH2, C5, ATF7IP, OSBPL10, MBOAT7, PCDHB16, RPS6KA6, RPS7, HP1BP3, ARRB1, CEP112, MCU, PLCE1, PCNX2, EGR1, RPS6KA3, CLDN2, SPPL2A, SPINT2, NHS,
NTRK3, CYP24A1, ERICH1, WDR11, THSD4, WIPF2, SMAD2, RIMS2, TNS4, USP49, SNAP25, DIAPH2, GPCPD1, ARHGAP9, RPL15, RNF145, ACTN1, STXBP5, GK5, MAPK8, VWA8, VCL, EGFR, BCL2L1, DOCK5,
FSCN1, HMBOX1, PMEPA1, CAMK2D, ANK3, TNFAIP8, ABCC3, RNF217, FAT3, MAPK1, UVRAG, AKT3, AHI1, NCKAP5, SIDT1, RARRES1, THOC2, SLC39A6, SETX, TRIO, EHBP1, CUX1, GALNT1, CEACAM6, SECISBP2L,
DSPP, FN1, ARHGEF12, RPS19, SPATS2, SH3KBP1, METAP2, EEF2, FOCAD, NPAS2, TGFB1, SLC35B4, UNC13A, DNAH5, RIN2, GABRB3, FHIT, SMIM14, LMCD1, KLHDC10, ZNF644, VEZT, FUT8, RERG, MTCL1,
EEF1A2, IFT81, RASAL2, ITGB4, NSD3, RALGAPA2, TAX1BP1, MICU1, ARHGAP18, UNC5D, ANKRD28, SKIL, SPECC1, PLCB4, BIRC6, PTPRM, ST6GAL2, NBEAL1, TMEM41B, MEIS3, CPPED1, GARNL3, PER2, RPS3, MRC2,
CDC42BPA, COQ10B, NRG1, CDIN1, USP34, APP, KIAA0232, PATJ, RSF1, ZNF277, EBF1, PAIP2, ASAP1, FRMD3, ACSL4, DENND11, TANC1, SLC38A1, ABCC4, NRCAM, EPHX1, MAP7, NTN4, SCN9A, PLD5,
LARP4, CACNG7, VPS13C, PDE3A, PELI1, GRAMD1A, NFKBIZ, PHACTR2, STYXL1, ARID2, SCMH1, KCMF1, NR4A1, SERPINE1, CLIP2, PLAUR, RNF115, LIMCH1, ATAD1, YIPF4, APPL2, RNF213, TSPAN5, BAIAP2L1, PLEKHH2,
B3GALNT2, CALR, CNKSR3, MAST2, PGRMC2, WWC1, PROS1, SDK2, NFAT5, FAM133B, ARL4C, CNTN1, CPLX2, LDHB, CDON, COA1, RPS16, ARF4, TNS3, RALGAPA1, MEF2D, SOX4, CPEB3, CTNNA2, ROBO1,
RPS23, TAOK3, ACACB, CPM, CAMKMT, TRIM9, DENND4A, TANC2, IL18, RAI14, GPATCH8, RPLP0, SLX4IP, VOPP1, ATP1B1, CNNM1, TP63, HOOK3, PRKD2, BCAS1, CHGB, ITGB1, PTTG1IP, TM4SF20, DNAJC22,
DOCK3, PAPPA, MRPL13, MACROD2, DLC1, ARID5B, KLHL5, HNF1A, ENSA, ZSWIM6, MEGF8, ZNRF3, CLU, ZMYND8, ATL2, TMEM156, PON2, KMT2E, MRTFA, LTBP1, DNAH14, INPP4B, RFX7, RPS6, CACNB4,
DIP2B, ARL5B, NBAS, STRBP, ELL2, PIAS1, UACA, PAQR5, LHFPL2, FOS, KCNT2, CTSD, UGGT2, NAV2, SLC4A7, PDGFD, TNFSF15, AKR1B1, PPP2R5C, CP, PLPP1, FOXP1, SLC35D4, OSBPL9, TGFB2,
PSD3, EXOC6B, ATP8B1, TNFAIP1, NINL, INO80D, ERGIC1, LPP, NOP53, DNAJC1, ASXL2, CMTM8, SPRED2, CDH2, CDK19, CACUL1, SETBP1, PDLIM5, TCP11L1, SYAP1, FBXL20, HIP1, PRKN, NEDD9, TBC1D19,
FRMD5, ZNF618, CARMIL1, PTK2, KTN1, FRAS1, ROCK2, NBEA, GAB2, ZFHX3, DLG5, PLA2R1, CYB5B, RIOK3, RPL13A, EPDR1, PLCB1, SFTPA2, MMD, ATP5F1A, RPSA, PLA2G4A, FCHSD2, DENND1B, RACK1,
CRLS1, CPA6, CACNA1D, ZBTB20, BICC1, WDR44, TTC3, TPM4, SLC25A43, ADAMTS6, MYO1D, MKLN1, SENP5, SLC12A2, CSGALNACT1, FNDC3B, ZNF704, RHOBTB1, SAMD12, CNKSR2, RAD51B, GALNT10, NEMF, CPNE4, CD151

Down-regulated or lower (499):
RPN1, UBA2, TFRC, TK1, SLC2A6, SYBU, IPO11, TRIM37, POLA2, CCT2, EIF4G2, UTP6, ESF1, ARIH1, SNRPD2, TOP2A, KANSL1, KDM2A, CEP128, FBXO28, ENO1, SRSF3, NUSAP1, PDE10A, ASPH,
LRP1B, UBTF, SMYD3, SET, UBE2D2, CRK, NCAPG2, ACTG1, YWHAE, PLS3, RPLP1, KPNA6, HDLBP, PPP1R9A, R3HDM1, NSD1, HIBCH, TRIP12, UGDH, HSP90AB1, NRIP1, DCAKD, EIF5B, PPM1G, PPP1R12A,
TXN2, FUS, RBPMS, ZZEF1, JMJD1C, PAPSS2, RNF19A, CAPRIN1, MBD5, FGFR1, RTTN, POLA1, CAPNS1, MCM10, COX5A, GPR39, LTAP1, BAZ1B, AGAP1, DCLRE1C, CBFA2T2, PSMD14, RMND5A, SLC6A6, CCDC138,
USP9X, UBC, ASH1L, IGF2BP3, ZNF146, FAT1, ETFA, RABEPK, UBE2Q2, CHD6, GSR, ANXA1, DIS3L, FTL, NT5C2, AKR1C3, MED13L, CMIP, KRT18, CYFIP1, TRIM28, LRIG1, PA2G4, SLC7A5, P3H4,
LUC7L, LRP8, MYO19, GAPDH, RBL1, FTH1, TPR, NAMPT, SPG11, NQO1, CPEB2, ACBD6, RAB10, CTBP2, PARPBP, TBC1D5, PUM2, RPL27A, EEF2K, EXT1, ALDH3A1, SNRPB, TGFBR2, SH2D4A, FANCI,
VCP, RHPN2, TFPI, KATNBL1, CYP4F11, PLCH1, ALDH1A1, NCOA3, CCT7, RABEP1, SNRNP200, DENND1A, RNF216, NUP98, SUCLG2, GNPDA1, KIF18B, TUBA1B, RBBP6, LRPPRC, TNPO1, SENP6, TMEM117, OSGIN2, UBL4A,
BPTF, CCDC91, TASOR2, MTCL2, TAOK1, NFE2L1, MARK3, LMNA, TNRC6B, TP53I3, COPS3, RTN4, RPS14, PDZD8, MKI67, NOP58, PAN3, NOC2L, PCBD2, CLASP2, ACTN4, ASCC3, ZFAND6, FLNB, JUP,
TXNRD1, VDAC1, KIDINS220, DCAF6, NFIB, NUCB1, FGA, CMSS1, HADHA, TET3, INO80, PPP3CB, MCM4, SLC3A2, ANXA2, TMEM135, ZFAND3, DNAJC5, CBFB, PLEC, TBX18, RBFOX3, ZNF207, SUMO1, MGST1,
SGO2, CPLANE1, PRR14L, MYDGF, WDR62, ATAD2, STIL, GOLGA4, NLN, DPP8, HSP90AA1, ADAM17, SLC25A13, TRAF3, RPL30, MLLT10, EIF1, WDR43, WWOX, USP47, HPCAL1, USP32, MYLK, NFATC3, AARS1,
GALNT15, TAF15, UBR5, OPA3, PLEKHA6, POLR1A, CARS1, SMAD3, EIF2A, PRPF40A, CELF1, EIF5, PTGR1, NFX1, NCAPD2, EIF4G1, UTP20, ACTR2, PCSK6, HERC1, RHOT1, TP53, ACSL3, ANP32B, PRDX1,
MGST3, USPL1, AMBRA1, PSMB7, AURKAIP1, ZFX, RNF111, TFCP2, MPHOSPH9, PSMD5, EIF5AL1, USP33, TMPO, BRD4, KCNAB2, PCBP1, HSPA5, DHCR7, POTEF, CHORDC1, TCEA1, SAE1, DNAJC16, NT5C3A, KRT7,
LLGL2, CDS2, DIAPH3, ATXN7L1, EGLN1, SETD5, SRSF7, FLNA, TPX2, NSD2, TUBB, DSCAM, UTP4, CENPF, SRC, PBRM1, CNTNAP3B, ANKS3, SRPK2, GCLC, CSE1L, KRT81, SETD2, UCK2, ZCCHC7,
COX8A, SINHCAF, SLC45A4, AKR1C1, IQGAP1, RBM15, KRT8, BRIP1, ACYP2, ATP5MC1, ANXA11, DBF4B, KMT2A, DHRS3, NUP153, AGR2, TTC27, CRIM1, HEATR1, TPI1, RPL32, FOXK2, MARCHF6, CCNI, ZRANB3,
RPTOR, ERBIN, GART, MSI2, PRDX5, DNMT1, EPB41L1, UQCRH, OTUD4, CENPP, EP300, UBXN4, IGFBP3, TOB1, ZNFX1, STARD7, SEPTIN9, MMS19, PHGDH, DNA2, DDOST, OLA1, EPRS1, EP400, ZMYM2,
SCD, PDS5B, P4HB, TBC1D14, SEPTIN6, SQSTM1, HNRNPA2B1, UBR3, SIL1, S100A11, CNTNAP3, PTPRK, LOC112694756, CTTN, AKR1C2, ACACA, ATP5MC2, ANP32A, CANX, CDKAL1, YWHAQ, SREK1, PRRC2B, IRS2, WDR73,
MLPH, BTBD1, ATRX, PKM, NUP160, HNRNPU, PUM3, ANKMY1, RHOF, TKT, AKAP13, GBE1, PRPF8, MLLT3, CFLAR, ARHGAP21, TNFRSF1A, HSPD1, MGAT5, MPRIP, CDK12, SRRM2, ENOSF1, EREG, ABCC2,
VAV3, POLR2L, RBM47, RBM33, RPLP2, DDX3X, IREB2, RPL4, SCLT1, PDIA6, MYOF, KMT5B, NCOA2, SIPA1L3, DAPK1, SLC39A11, NFE2L2, TMED3, S100A4, XPO1, CD46, COMMD1, NUMA1, ARHGAP35, BRCA1,
ATP5F1C, FLVCR1, BRAF, NRP1, NAA25, SLC4A2, MYBBP1A, PPP4R3B, UBE2R2, GCLM, SLC1A5, SMC4, SCARB1, RABGAP1, R3HDM2, PDE8A, STK24, DAG1, SRSF4, ACTR3, AQP3, RB1, GLIS3, HIF1A, PSMB3,
MTUS1, DHDDS, GPHN, ARL15, PHB2, YARS1, MUSK, RDX, PTP4A1, CD63, PROSER3, PSPH, TUBGCP5, PRKDC, ATP2A2, ADAM10, ALCAM, ABCC1, CDR2, PRIM2, TCF20, MZF1, AFAP1, POLK, SUMO2,
HSPA4, GPR135, NEO1, CENPE, FAM222B, AKR1B10, KIF13A, MAP3K20, MYO10, EFNA5, PRKAR1B, NEIL3, ABTB3, PTGES3, ZEB1, RIC8B, QSER1, ITSN2, BSG, TM4SF1, SPTBN1, KYNU, MUC5AC, CA12
